Gene list: Genes Changed In Striatal Cholinergic Interneurons Of zQ175DN Vs HdhQ20 PMID32681824
Species: Mus musculus
Database: Enrichr library HDSigDB Mouse 2021
Study: PMID:32681824
Set type: gene signatures collected for Huntington's disease research
Resource: https://www.hdinhd.org/

Genes (760):
Abcc1, Abhd5, Abl2, Ablim2, Acat1, Acbd5, Ackr2, Actn2, Actr1b, Actr2, Acvr1c, Acyp2, Adam12, Adam17, Adamts3, Adcy5, Adgrl2, Adk, Adora2a, Adra2c, Agap2, Ago1, Agtpbp1, Ahi1, Ahnak,
Akap5, Akap9, Akt2, Alg2, Ankrd28, Ankrd33b, Ankrd63, Ano3, Apoe, Arf1, Arf4, Arhgap10, Arhgap32, Arid3a, Arid3b, Arpp19, Arpp21, Arrdc3, Atad2b, Atf6, Atp1a2, Atp1b1, Atp2b1, Atp6v1a, Atp6v1b2,
Atp8b2, Atrx, B3galt1, Bach2, Bahcc1, Baiap2, Baz1a, Bcl11b, Bcor, Bcr, Bmpr2, Bmyc, Bpnt1, Brinp3, Brwd3, Cab39, Cacnb2, Cacng4, Camk4, Camkk2, Camkv, Cand1, Cap2, Capns1, Caprin1,
Capza2, Cbr3, Cbx2, Cbx3, Ccdc88c, Ccnd2, Ccng2, Ccnj, Ccnjl, Ccno, Ccnt2, Cd81, Cdc42bpb, Cdc50a, Cdk19, Cdk8, Cdr1, Cds2, Celf1, Celf3, Cep295, Cep350, Cfl1, Chd1, Chd7,
Chrm1, Chst1, Chst15, Clip3, Clspn, Cltc, Cmas, Cmtm6, Cmya5, Cnot1, Cnot6, Cnr1, Coch, Col4a2, Col6a1, Cop1, Copa, Cops9, Coq5, Cox5b, Cox7a2l, Cracdl, Crip2, Crtc3, Crym,
Csl, Cstf2, Ctdspl, Ctnna2, Cttnbp2, Cul3, Cuta, Cx3cl1, Cyld, Dach1, Dbp, Dcaf7, Dclk1, Dcp1a, Ddit4, Ddit4l, Ddn, Ddx39b, Ddx6, Dennd4c, Desi2, Dicer1, Disp1, Dld, Dlgap2,
Dlgap3, Dmxl2, Dnaja1, Dnm1l, Dnmt3a, Dop1b, Dot1l, Drd1, Dusp11, Dusp14, Dusp18, Dusp6, Dusp7, Dync1i2, Edf1, Eef1a1, Eef1b2, Efna3, Egr1, Egr2, Egr4, Eid1, Eif3k, Eif4g2, Eif4h,
Eif5a, Elapor1, Elovl2, Emc4, Eml5, Enc1, Entpd1, Epc1, Ephb1, Epm2aip1, Erf, Etv5, Evi5, Exoc1, Ezh2, Fa2h, Fam124a, Fam135b, Fam184b, Fam53b, Fam76a, Fam78a, Fam78b, Fam8a1, Fat3,
Fbrs, Fbrsl1, Fbxo32, Fcho2, Fermt2, Fgf13, Fhl1, Filip1, Fkbp1a, Fkbp9, Fndc3a, Foxk2, Foxo1, Foxo3, Foxp1, Foxp2, Frmd4b, Fstl4, Fth1, Gabpb2, Gabrd, Gapdhrt2, Garem1, Garre1, Gas5,
Gdi1, Gfap, Gid4, Gli2, Gli3, Glrb, Gls, Gmps, Golph3, Got1, Got2, Gpd1, Gpm6a, Gpm6b, Gpr146, Gpr6, Gpr63, Gprasp2, Gprin3, Grm4, Grm5, Gse1, Gtf2h2, Gucy1a1, Gxylt1,
Hcfc1r1, Hecw2, Herc3, Hes5, Hic2, Hif1an, Hikeshi, Hipk4, Hivep2, Hlf, Hnrnpa2b1, Hnrnph1, Hnrnph2, Hnrnpk, Hnrnpu, Homer1, Hpca, Hrk, Hs1bp3, Hsp90aa1, Hspa4, Hspa4l, Htr1b, Htr1d, Id3,
Id4, Idh3a, Ido1, Ift20, Igsf9b, Ikzf4, Il33, Impa1, Inf2, Inhba, Ino80d, Inpp5f, Inppl1, Insyn2a, Itpka, Itpr1, Itsn2, Jarid2, Jcad, Jmjd1c, Jph1, Jund, Kalrn, Kat6b, Kbtbd11,
Kbtbd8, Kcna1, Kcnab1, Kcnb1, Kcnh3, Kcnh4, Kcnip2, Kcnip3, Kcnj2, Kcnj4, Kcnq5, Kctd1, Kdm3a, Kdm3b, Kdm6a, Kdm6b, Kdm7a, Kif13a, Kif17, Kif26b, Kif3a, Kif5a, Kifap3, Klf16, Klf3,
Klf9, Klhl2, Klhl42, Klhl9, Kmt2c, Kmt2e, Kmt5b, Knop1, Kpna1, Krt9, Ky, Lamc1, Lcor, Ldha, Limch1, Lin28b, Lingo3, Lmo4, Lmo7, Lratd2, Lrrc10b, Lrrtm1, Ltbp4, Lzts1, Lzts3,
Macf1, Maged1, Magee1, Malat1, Maml1, Map2k1, Map3k1, Map3k3, Map6d1, Mapk10, Mapk6, Mapre3, Marcks, Mast3, Mat2a, Mbd6, Mbp, Mcf2l, Med13l, Mef2a, Meis2, Mideas, Mier3, Mknk2, Mllt10,
Mllt3, Mn1, Mprip, Mrps31, Mrtfb, Mtcl1, Mtf2, Mxd1, Mxd4, Mxi1, Myh7, Myo1b, Myo5a, N4bp1, Napg, Natd1, Nav2, Ncor2, Ndrg4, Ndufa2, Ndufb5, Nedd4, Neto2, Nf1, Nfatc2,
Nfatc3, Nfic, Ngef, Nhsl2, Nin, Norad, Npas2, Npbwr1, Nr3c1, Nr6a1, Nras, Nrep, Nrxn1, Nsd1, Nsf, Nup98, Obscn, Ola1, Onecut1, Onecut2, Opa1, Osbpl8, Ost4, Pabpc1, Pafah1b1,
Paics, Pard3, Pcmtd2, Pde10a, Pde4b, Pde7b, Pde8b, Pdha1, Pdzd2, Peak1, Peg10, Peli2, Penk, Per2, Per3, Pfdn5, Phex, Phf21b, Phyhipl, Pigc, Pik3c2b, Pja2, Pkia, Pkm, Pkn2,
Plag1, Plagl2, Plcl2, Plekhd1, Plk2, Plk5, Polr2a, Polr2b, Pou2f1, Pou2f2, Pou3f1, Ppargc1b, Ppp1r16b, Ppp1r1b, Ppp1r3d, Ppp1r9a, Ppp2cb, Ppp3ca, Prag1, Prepl, Prkaca, Prkacb, Prkch, Prkd1, Prpf8,
Prr12, Prr14l, Prune2, Psd, Psenen, Pskh1, Ptbp1, Ptbp3, Ptch1, Ptk2b, Ptpn12, Ptpn5, Ptpn7, Ptprd, Pttg1ip, Pum1, Pus10, Pwwp2a, Pwwp2b, Pxdn, Qser1, Rab12, Rab31, Rab40c, Rab6a,
Rac1, Rai1, Ralgapa1, Ralgds, Ramp1, Ranbp2, Rarb, Rarg, Rasgef1a, Rasgrp1, Rasgrp2, Raver2, Rb1cc1, Rbm25, Rbm3, Reln, Rem2, Rev1, Rfx1, Rfx3, Rgs14, Rgs8, Rgs9, Rhobtb2, Rin1,
Rit2, Rlim, Rnf14, Rnf144a, Rnf169, Rnf5, Rnpc3, Rnpepl1, Ror1, Rph3a, Rpl13, Rpl14, Rpl18a, Rpl22, Rpl26, Rpl29, Rpl3, Rpl32, Rpl34, Rpl35a, Rpl37a, Rpl37rt, Rpl38, Rpl7, Rpl8,
Rplp1rt, Rplp2-ps1, Rps10, Rps11, Rps14, Rps15, Rps16, Rps19, Rps20, Rps21, Rps24, Rps25, Rps26, Rps28, Rps4x, Rps5, Rps8, Rreb1, Rtn1, Rtn3, Rtn4, Rtn4rl1, Ryr1, Ryr3, S100pbp,
S1pr1, Sall1, Sall3, Scmh1, Scn4b, Scoc, Scrt2, Scube3, Sdcbp, Sdha, Sec14l1, Sec23a, Septin7, Setbp1, Sft2d2, Sgk3, Sh2b3, Sh3pxd2a, Sh3rf2, Siae, Sik3, Sipa1l1, Skil, Skp2, Slc25a12,
Slc25a3, Slc25a4, Slc31a2, Slc35a4, Slc38a4, Slc4a11, Slc4a4, Slc6a1, Slitrk2, Smad3, Smarcd2, Smarcd3, Smg7, Smim10l1, Snap47, Snrpg, Snrpn, Sntb2, Snx12, Sorbs1, Sorbs2, Sorcs2, Sox12, Sp1, Spata13,
Spata2l, Spen, Spop, Spry2, Sptb, Sptbn1, Sptbn2, Sptssb, Srf, Srsf5, Ssb, Stc1, Stk38, Stk40, Strn, Stum, Stx12, Syndig1l, Syne1, Synpo, Synpo2, Syp, Syt1, Szrd1, Tab2,
Taf1, Taf4, Tbl1x, Tcaf1, Tcf12, Tcf4, Tcf7, Tdrp, Tecr, Tenm3, Tent2, Tesc, Tet1, Tet2, Tet3, Tfg, Thap12, Thrb, Tiam2, Tmc7, Tmem121b, Tmem126a, Tmem44, Tmem47, Tmod1,
Tnik, Tnrc18, Tnrc6a, Tnrc6c, Tns1, Tob1, Top1, Traf3, Trank1, Trerf1, Trib3, Trim32, Trim71, Trmt9b, Trpc4ap, Trps1, Tshz1, Tspoap1, Tspyl1, Tspyl2, Ttc7b, Ttll4, Ttyh1, Ttyh3, Uba1,
Ube2d3, Ube2j1, Ube2k, Ube3a, Ubl7, Ubn2, Uck2, Ufd1, Ugp2, Unc13c, Uqcr11, Usf3, Usp2, Usp28, Utrn, Vamp2, Vamp3, Vbp1, Vegfa, Vps26a, Vps35, Vps37b, Vps37c, Vps53, Wasf2,
Wbp1l, Wbp2, Wdr35, Wdr47, Wdr7, Wipf3, Wnt7a, Wwc1, Ybx3, Ylpm1, Yod1, Ypel2, Ywhae, Ywhaz, Zbed4, Zbtb10, Zbtb18, Zbtb20, Zbtb34, Zbtb5, Zc2hc1a, Zc3h12c, Zcchc12, Zcchc14, Zcchc3,
Zfhx2, Zfp36, Zfp36l2, Zfp957, Zfpm1, Zscan22, Zswim5, Zswim6, Zwint, Zyg11b
